Gene set: CFTR F508 CFTR mutation human GSE30439 sample 1744
Species: Homo sapiens
Database: Enrichr library Gene Perturbations from GEO
Study: GSE30439
Set type: genes differentially expressed after knockdown, knockout, mutation or overexpression of the named gene
Resource: http://www.ncbi.nlm.nih.gov/geo/

Up-regulated or higher (335):
ABCG1 ACE2 ACSL5 ADAM8 ADGRE1 ADGRF4 ADGRG2 ADIRF AGR2 AHNAK2 AKR1C3 ALOX5 ANG ANKRD1 ANKRD20A9P ANKRD22 ANO1 APOBEC3G APOD APOL3 AQP3 ARL14 ARMCX2 ARNT2 ARRDC4
ASB9 ATL1 ATP8A2 AVPI1 BASP1 BEX5 BFSP1 BLNK BLVRA BORCS7 BST2 BTN3A3 C14orf132 C19orf33 C1orf116 C1QTNF2 C3 C3orf52 CA2 CAPG CARD6 CAVIN3 CCDC51 CCDC74B CCK
CD40 CD99 CDC42EP5 CFH CFHR1 CFTR CH25H CLDN1 CLTRN CMPK2 COL4A5 COL4A6 COX6B2 CPA4 CPS1 CPXM1 CRABP2 CRIP1 CRLF1 CST3 CTNNBIP1 CTSS CXCL10 CXCL11 CYB5A
CYP4F3 CYSRT1 DBNDD1 DCLRE1A DDX60 DEFB1 DENND2D DGKA DHRS1 DHRS2 DNER DUSP6 EBF4 ECM1 EHF ELF3 ELOVL6 ERP27 ETHE1 ETV7 EYA2 EYA4 F2RL1 FAAH2 FAM110C
FAM3B FBP1 FER1L4 FHL1 FLJ32255 FOXA1 FOXF2 FOXQ1 FST FUCA1 FXYD3 GABRE GALNT12 GALNT5 GAREM1 GAS1 GBP2 GBP3 GBP6 GCHFR GJB2 GOLT1A GPD1L GPR143 GRHL3
GRTP1 GSAP GSR H2AC18 H2AC25 HLA-DMB HLA-DRA HLA-DRB1 HLA-DRB5 HMGCS1 HMX2 HOXB6 HOXD10 HOXD11 HOXD4 HTRA1 ID2 IDO1 IFI16 IFI27 IFI44L IFIT1 IFIT2 IFIT3 IFITM1
IFNB1 IFNL1 IFNL2 IGFBP6 IL18 IL1RN IL22RA1 IL24 INAVA INPP1 IRF9 IRX3 IRX4 ISG15 ISG20 ITGBL1 ITPRIP KCNS3 KL KLF4 KLF5 KLRC1 KRT81 LCK LCN2
LGALS3BP LGALS9 LINC00400 LINC00973 LINC02381 LINGO2 LIPH LOC100288152 LOC100506057 LOC100506098 LOC100507039 LOC100507307 LOC100510453 LOC643201 LOC653602 LOC729970 LRCH2 LRMDA LYPD3 LYPD6 LYSMD2 MACC1 MAP3K7CL MCF2L-AS1 MGLL
MGST2 MPP1 MST1R MT1M MUC20 MVP MX1 MX2 MXRA5 NCF2 NDRG4 NEFH NFE2 NID2 NLRC5 NPC1 NPDC1 NPNT NPTX2 OAS1 OASL OSMR PAK3 PARP4 PARP9
PBX1 PCBD1 PCGF5 PCOTH PGBD5 PHYH PKIG PLA2G4A PLAT PLCE1 PLCXD3 PLEKHA1 PLEKHG4 PLPP2 PMEL PNPLA3 PODXL PRR15L PRTFDC1 PTAFR PTGES PUDP PXYLP1 PYCARD RAB27B
RASA4 RASSF5 RBP1 RIGI RNASE4 RRAD RSAD2 RTP4 RYR1 S100A14 S100A2 S100A9 S100P S1PR1 SAMD9 SAMD9L SAP18 SCEL SDCBP2 SDR16C5 SECTM1 SELENOM SEMA3F SERPINA1 SFTA1P
SHROOM2 SIMC1 SLC16A4 SLC1A1 SLC35G2 SLC9A3-OT1 SLPI SOCS2 SPON1 SQOR SRI SRPX2 STEAP4 STN1 STOM SYT11 SYTL1 TCEAL2 TCEAL7 TCERG1L TCN2 TGFBR3 THBD THEMIS2 TIMP1
TLR3 TMC4 TMEM140 TMEM154 TMEM200B TMEM255A TMEM270 TMPRSS11E TMSB15A TMX4 TNFRSF11B TNFRSF19 TNFSF10 TNNT1 TRBC1 TSC22D4 TSHZ1 TSPAN1 TSPAN15 TSPAN8 TSTD1 TTYH1 TXNIP UBD UBE2D1
USP18 VILL WFDC2 WFDC21P XAF1 ZBED2 ZBP1 ZG16B ZNF185 ZNF385B

Down-regulated or lower (265):
ZNF566, TMEM158, DUXAP9, CXCL14, MRPL13, RIPK2, MSN, COL5A1, NEDD9, PLAAT1, ELAVL2, FIGN, SBF2-AS1, LINC00648, JADE3, C8orf88, LIPG, GUF1, THBS2, ADM, PPP1R16A, TUBB2B, PDGFD, NARS2, SYT1,
LRATD2, DECR1, PDGFC, ZMYM1, PAK1IP1, APCDD1, POP1, NSMCE2, CLSTN2, GPNMB, CDH2, FAT3, NIPAL2, MUC16, TPM1, LOC100505501, MTDH, TSPYL5, MEOX1, WASHC5, ABAT, RASGRP1, EFHD1, TMEM65, SNAI2,
CHST11, TMEM64, ZNF184, CRISPLD1, HMCN1, SLC2A14, KCNV1, EXOC2, PRR16, CAP2, LRP2, ENY2, AOPEP, SMAD2, EIF3H, OTUD6B-AS1, CENPE, NUS1P3, PDP1, DPY19L4, TGFB2, PRSS23, SLC2A3, ARHGAP11A, CCNE2,
RAB2A, BMP5, SYBU, G2E3, RMDN1, RNF139-DT, SMAD1, COL1A2, IGF2BP2, SH3BP5, OTUD6B, DACT1, GPC4, CAV1, KIF14, NUAK2, COL15A1, PEG3, OLFML3, DLEU2, PCDH18, CSGALNACT1, MAN1A1, EBAG9, KLK7,
CPE, CFAP44, PTHLH, DSP, STXBP6, CTH, POPDC3, TNFRSF21, PEG3-AS1, TRPS1, KMO, SDC2, SLC27A6, LTBP2, TMEM126A, ZHX1, CDKAL1, SPARC, INHBA, CUL4B, GLIS3, ERVMER34-1, KNSTRN, SLC26A2, FAM91A1,
NTAQ1, LOC100505729, KANK4, FAM171A1, ZNF788P, C8orf76, INTS8, ZNF572, ZNF569, CHKA, DPY19L3, CALD1, RAD21, MMP16, MFAP3L, DEPDC1, PITX2, ETS1, ROBO1, HENMT1, FREM2, ALDH2, OLR1, FJX1, HTATSF1P2,
TRIB1, CCDC85A, ATAD2, DUBR, ACAD8, KCTD14, LOC100506935, NUS1, MTMR2, ZNF610, OSR2, PC, LOC286052, LAPTM4B, PELI1, ALPP, TCF7L1, ESRP1, NUDCD1, ENPP1, LINC00525, GABRP, LUM, TGFBR1, ADORA2B,
SLC7A11, CPNE3, ZNF542P, MYL9, SCLT1, PVT1, AGO2, PFAS, PICALM, SHF, CCDC15, COL18A1, FAT4, CST7, PABPC4L, TNFAIP8, PGCKA1, LOC100130468, UGT8, NDUFB9, OXTR, VAV3, PLEKHF2, SQLE, CXCL12,
DENND5A, LINC00824, CCDC80, ATXN1, RNF139, ITGB6, VEGFC, GASK1B, RIOK1, KISS1, FBXO32, EVA1A, CEMIP2, FRMD6, KCTD12, CDKN2B, DSCC1, PTDSS1, TMEM45A, TATDN1, NPY, GREM1, FUT4, UTP23, CRIM1,
SLIT2, LOC100507100, PIP4P2, TBC1D31, C21orf91, SLC25A32, LRP12, HYOU1, SYNC, MAMDC2, PIH1D2, ASPH, NUAK1, TOX, TYW2, SHISA2, SLC35F2, MYC, ZNF354A, DERL1, COL5A2, TMEFF1, SPNS2, CTHRC1, ARL15,
MN1, TAGLN, UBE2E2, KDM1B, SLC1A5, MFAP2, WNT5A, FUT9, NBN, VTCN1, TAF2, CBLB, TPD52L1, SYNE3, TMEM14B
